ActinomycinD GSE28662 mcf7:285
Homo sapiens, Enrichr library MCF7 Perturbations from GEO

Study: GSE28662
Set type: genes differentially expressed in MCF7 cells after a perturbation
Resource: http://www.ncbi.nlm.nih.gov/geo/

Up-regulated or higher (4):
SNX6, ANAPC15, FEZF2, CAVIN3

Down-regulated or lower (596):
NDC80, MTERF3, KDM2A, EFNA1, NUP153, KLHDC2, SMNDC1, ZNF217, GATA3, NEIL3, ZZZ3, SDHAF1, ZNF212, IRX5, MAK16, DCLRE1B, POLR1C, CYREN, CD2BP2, RESF1, LOC730390, ASPM, WDR26, POM121, ADNP2,
ORC2, RFC4, ZNF302, SLC25A32, ID1, MRPS30, NOAZFP, RBM15, NACC2, IFRD1, ARID1A, RPL17P36, PTCD1, CLK4, TOGARAM1, KDM3A, BAG5, APPBP2, ANKHD1-EIF4EBP3, PRKRIP1, ADRM1, LOC440353, BYSL, SPEN, CDKN1B,
NAGK, GFOD1, LRIF1, PRDM4, ATAD2B, SOX4, WEE1, SCYL3, BARD1, SLC25A36, ID3, SAC3D1, BRD2, MFAP1, UBE2G1, TUT7, HEATR6, TFAP2A, AIMP2, CDCA8, RABIF, POLG2, SMURF1, POLR1D, BICRAL,
CEP192, CDR2, E2F3, ZNF263, RBBP6, COX10, KLF10, VEZF1, CSTF1, HAUS2, JMJD1C, WBP1L, CPSF7, TRIM36, NOL11, EAPP, TIPARP, CASP8AP2, DYNC1LI1, GTF2I, GEMIN4, CSTF2T, EIF2AK3, CHD1, RNF114,
YTHDF1, MSL1, TROAP, TOMM70, ADNP, RBM22, ID2B, ABL1, RAP1GAP2, MNX1, TRIM27, MAPK6, TIPIN, SIAH1, ZNF85, LOC730429, MTPAP, ANKRD17, C1orf174, DNAJC7, RMI1, NFIL3, CEBPB, ZNF239, EIF4ENIF1,
ANKRD46, RCL1, CBLL1, PNMA1, GRHL2, NOL8, NOTCH2NLA, ARID5B, ZBTB24, XBP1, TRIM26, HERPUD1, PLK1, MIS12, PHLPP2, POGK, OXSM, ABRAXAS2, IRS1, ARHGEF7, HIVEP1, REV3L, USP1, PSRC1, THAP11,
NOC3L, PPM1D, KIF2A, GGNBP2, TSC22D1, CEP76, LEMD3, TYW2, MED21, NR3C1, PHF3, KBTBD2, HAUS3, PEX11B, GOLPH3L, ZNF267, CENPC, PUM2, VPS37C, ABT1, ZNF12, CREBBP, POLD3, NUFIP1, RPF1,
ARF6, PAGR1, BLM, DNAAF2, MEPCE, BTG1, MRM3, EOLA1, PAXBP1, ZNF587, SEMA4C, ZMIZ1, NFE2L2, AMIGO2, TSKU, RNF34, GTF2IRD1, UBC, TTK, ZBTB5, ZCCHC2, ZHX2, ATG14, MACIR, QRICH1,
MCAT, ZNF410, BLCAP, XPC, RAD54B, SMG8, MYC, MSL2, ESPL1, BPTF, RNF139, INSIG1, TRIM33, UCK2, PPP2R2A, ARL4A, PPM1B, CNOT8, ARID4B, TGS1, KIFC1, SIRT1, USPL1, ZNF623, CDK1,
ZNF160, BMPR1A, TLK2, TAF7, EIF1B, ZNF184, MYNN, RAPGEF6, CYP1B1, ID2, DUSP14, CDYL, AURKA, RABGGTB, KANSL2, CEBPZ, TBPL1, YTHDF2, RRS1, KMT5B, GOLGA5, NAT1, RBM23, TMEM11, TRIM32,
CRKL, DKK1, NRIP1, DSG1, NIF3L1, RSBN1, SCO2, DDIT4, RBM39, RAF1, BTBD3, GABPB1, WDR43, FANCF, KNOP1, TGIF1, NDEL1, TOB2, NET1, BAMBI, ICE1, DPF2, MAGEF1, NFKBIA, THUMPD1,
TCF7L2, NUP62, MTERF1, TIGAR, SLC61A1, DOLK, CAMSAP2, CANT1, TENT4A, RPAP3, PNRC2, NOP16, CRTC3, RBM25, RYBP, UGCG, CDC42SE1, NKRF, LOC728980, UVRAG, SS18L2, TPTE, TMPO, POLR3B, PIKFYVE,
BAG3, FAM50B, ING3, STAM, THAP10, IP6K2, ZCCHC10, IER5, LRRC47, MRPS2, CCDC59, ATXN7L3B, SLBP, CENPA, TBC1D12, TBCC, CEBPG, TXNIP, KLHL9, TMEM223, PPP1R8, ALMS1, EZH2, OBI1, TUFT1,
CCNA2, NPY1R, NCBP3, MRPS17, CHST15, TNFRSF1A, RANBP6, TSPYL5, FBXO28, PARP2, PPRC1, EPN3, SLC20A1, IRS2, RCOR1, PDGFA, POLR1G, DHX32, ZNF281, MGAT2, TRIB1, RIOX1, ALKBH1, RLF, MIEF1,
FBXO5, PCGF1, TRIM13, CDCA4, MAML1, PUM1, E2F6, SETD1B, INTS12, UNC50, ZNF468, KRCC1, RNF4, CDK8, TIMM10B, STIL, PPFIA1, GCC1, CTCF, BCL10, IMP3, RIPK4, GPATCH2, MED7, MRFAP1L1,
METTL13, ZBTB10, HJURP, MRPL46, DYRK2, TBK1, ZBED5, SRRD, RHOB, DUSP11, GTF2H2C, UTP14C, CROCCP2, NELFA, ACBD3, NUP85, DCLRE1A, ELF1, CNOT2, RNF103, TTF1, ZNF24, JADE1, UTP3, TGIF2,
PER2, SAP130, TAF5, MRPL15, BRIP1, ZCCHC8, CHSY1, HMGXB4, ANKRD49, COIL, DTL, PPWD1, E2F8, SART3, LARP4B, KIF18B, CDK17, STX18, TEFM, DNAJB1, PALB2, UBE2C, MOSPD1, AMOTL2, AMD1,
SYF2, SERTAD2, PUDP, ELF2, ADO, RSRC2, MAD2L1BP, YRDC, WAC, CCNE2, TWNK, NCK1, UBXN7, ACVR1, SEC24B, FADD, FAM53C, SCAF8, CUL1, VPS72, JADE2, EIF2B4, SHOC2, GNL3, KAT7,
FBXO34, PDS5B, FNBP4, RPP38, BRIX1, OFD1, CCNL1, METTL18, JARID2, QTRT2, DDX10, NBPF11, S100PBP, EOLA2, SLC19A2, PLEKHF2, C6orf47, RDH14, LCMT2, MINPP1, CDC7, TMEM186, GCLM, CENPE, SEPHS2,
ARID4A, VCPKMT, NXT1, BCL11B, TUBD1, USP32P2, BANP, CEP350, FCHSD2, KEAP1, MRTFB, STRN3, UMPS, FOXA1, DYRK1A, NCOA6, HILPDA, GEMIN6, ZBTB11, MED4, F8A1, POLE2, EXOSC4, MRM2, HMGCR,
SOS1, LRCH3, REV1, DBF4, PRIM1, MED17, FASTKD3, KIF15, TENT2, ZFAND5, CLP1, PLK2, ZC3H4, AKAP8, MED23, OSR2, BAG2, RAP2B, MCL1, MCM10, GUSBP1, RND3, KIN, VANGL1, CDK7,
IRAK1BP1, PITPNB, TIMM9, EED, CCP110, ATG101, TOB1, ZNF107, HOXC6, NSUN3, GTF2B, DLEU1, ZNF140, MBIP, POGZ, RNF111, ZNHIT6, UIMC1, PTRH2, TBC1D30, DNTTIP2, IER3, DNAJB9, FASTKD5, CYP1A1,
TOPBP1, IST1, GTF3C4, OSBPL11, MPHOSPH10, CGRRF1, LSM8, SLC38A2, TRIB3, RIOK2, GTF2E1, FBXL14, TBC1D31, RNF113A, POP7, POLR3C, KIF18A, ARHGAP29, IER2, INTS6, RNF138, LOC644617, DTWD1, ZKSCAN4, ZNF146,
ZNF665, SIAH2, TEX10, GOLPH3, TM2D3, MEX3C, ZIC1, TSEN2, SP3, ZNF22, FRAT2, RCHY1, TFAP2C, SLC30A1, EIF4A2, EFNA4, EMG1, HSD17B7P2, NDUFAF4, MARCHF7, LRRC8D
